Organism: Homo sapiens
Source: Enrichr library L1000 Kinase and GPCR Perturbations
Set type: genes differentially expressed after knockdown, knockout, mutation or overexpression of the named gene
Resource: https://clue.io/

Up-regulated or higher (300):
ABCC6, ABR, ACO2, ACOX1, ACVR1B, ADCY9, ADRA1B, AGFG2, AMBRA1, ANKH, APAF1, ARHGEF12, ARL15, ASCL2, ATG13, ATP10B, ATP2B3, ATXN2L, ATXN7L1, AVPR1B, B9D1, BAIAP2, BAIAP3, BBC3, BCL2L10,
BFSP2, BRAF, BRINP2, C5AR2, CACNA1B, CAMSAP1, CAPN10, CAPN11, CARD14, CCDC33, CCDC40, CD209, CDK5R1, CEBPA, CEBPZ, CEP164, CFAP410, CHRNA4, CHRND, CHRNE, CHST8, CIB2, CIC, CIITA, CROCC,
CXXC4, CYP11B2, CYP2A7P1, CYP2R1, DHX57, DLGAP1, DNAAF1, DNAH3, DNAH9, DNAI2, DOC2B, DOCK5, DOCK9, DOT1L, DRC3, DUSP8, DUX4L8, DYNC2LI1, EEF1A1, EGF, EMX1, ESR2, ETAA1, FAM182A, FAM182B,
FAM186A, FAM90A1, FAS, FBXO2, FFAR3, FGF20, FGF8, FLJ11710, FLJ13224, FLJ20712, FLJ21369, FOXC2, FOXD2, FRK, FSCN2, FUT6, FXYD7, GCN1, GFRA2, GHR, GIPR, GLRA1, GNAT1, GON4L, GP5,
GP6, GP9, GPATCH1, GPR135, GPR39, GPR4, GRIK5, GRM1, GRM8, GRTP1, GTPBP1, GUCY2C, H4C7, HAAO, HBQ1, HDHD3, HES2, HNF4A, HNF4G, HOXA3, HOXD3, HS3ST3B1, HTT, IKBKE, IKZF1,
IMPG2, INO80D, IRGQ, JAK3, KANK3, KCNB2, KCNC2, KCNK10, KCNK13, KCNK15, KCNQ1, KIF17, KIFC3, KLHL29, KRT19P2, KRT84, LDAH, LFNG, LHX5, LIMK2, LIPE, LMAN2, LOC730227, LPCAT4, LRFN3,
LRRC23, LRRC3, LYRM9, MAFB, MAMLD1, MAP2K5, MAP3K13, MAPK11, MAST1, MC3R, MCF2, MED25, MEGF6, MGAT3, MGAT4B, MGAT5, MINK1, MPIG6B, MRE11, MTNR1A, MYO1A, MYO5A, MYO7B, NAA40, NAT8B,
NBR2, NCAPH2, NDUFB7, NEU2, NEUROG1, NEUROG3, NFS1, NIPAL3, NKX2-5, NOP14-AS1, NOS1, NPAS1, NPFFR1, NPHP4, NTN3, NUDT13, NUP214, OR2J2, OR3A2, OTOF, P2RX6, PAK1, PAK6, PCDHA10, PFN1,
PHAF1, PIGF, PIWIL1, PIWIL2, PLCH2, POLR2A, POU3F3, PPARA, PPIA, PPY2P, PRDM16, PRDM8, PRKAR1B, PRKCG, PRKDC, PRKN, PRX, PSKH1, PSMD2, PSORS1C1, PTPN21, PUS7L, RASAL2, RGR, RGS12,
RHOC, RIMS2, RPL23A, RPL39, RPL9, RPS18, RPS23, RREB1, RSPH14, RTF1, RUNX2, SCIN, SEMA3F, SFI1, SGSH, SHH, SIRT5, SLC12A4, SLC18A3, SLC25A42, SLC26A1, SLC2A4, SLC49A3, SLC7A4, SLIT3,
SMARCAL1, SNCG, SPEF1, SPHK2, SPPL2B, SPTBN4, ST3GAL2, STAM2, STK16, SYT12, TAOK2, TBC1D22A, TBC1D29P, TBKBP1, TBR1, TBX6, THRA, TJP3, TLL2, TLN2, TLX2, TMEM94, TONSL, TOP3B, TPT1,
TREH, TRIM15, TRIM48, TSGA10, TTC12, TTC38, TTLL1, TTPA, ULK4, VENTXP1, VPS13D, VSX1, VWA7, WDR59, WHR1, XIAP, XRCC1, ZBTB7A, ZCCHC14, ZHX3, ZMAT5, ZNF205-AS1, ZNF335, ZNF384, ZNF576

Down-regulated or lower (300):
CEP152, CRYGD, KPNA4, H1-6, RAB7A, ARMC8, CCT6A, ERCC4, SKP1, SBSPON, UBE2D2, CCDC85B, RHEB, FAM8A1, CHRNB3, HOXD13, WDCP, WASHC4, PXDN, DHODH, GDF11, METTL4, NUP160, CGGBP1, ZNF22,
NIN, CDH7, BTRC, PPID, CYB5R4, PTRH2, CCNF, HTR6, PPP4R3B, USP46, ZNF24, NGDN, FOXP3, PGK1, SLC45A2, PPIEL, FXN, LSG1, HNRNPA3P1, DNAH17, EYA3, CA5A, CCT5, DHRS7, SDHB,
DPH5, RHOH, PAPOLB, TAF4B, PLCH1, CDKN2D, ZDHHC6, DCC, DDX28, MTRF1L, ARG2, RBM12, FCN2, MBOAT2, PRSS53, SH3TC2, TBC1D22B, MTERF1, ZBTB24, MINDY2, ELK4, TMEM161A, OGA, NPY5R, AVL9,
TBCE, FOXE3, YES1, INPP5K, KBTBD2, PRKD1, PPFIA4, BAZ1B, GNL3L, SOX10, NFYB, TMED10, NUS1P3, MMP25, WWTR1, RRN3P1, FNTA, SMAD9, OSTM1, NOS3, CUTC, WFDC8, EIF3M, LRAT, FAM3A,
SYPL1, FES, ODAD2, DOCK6, AUNIP, POLD2, CCZ1, SIRT1, UBE2B, COLQ, HMGB3P1, WDR4, KCNJ14, ASMTL, MCM2, IKZF2, CDK13, TCF3, COQ8A, LOC729799, URB2, TMEM43, GNAI3, SLC25A40, EXOSC7,
DNPEP, POLR3F, NDUFAF5, TOP3A, HJURP, LGI2, RNF31, RAD51C, MAGOH2P, TSR1, MPL, ATP6V1D, PDLIM5, LSR, LRCH3, SLC5A4, SENP5, ZBTB6, YIPF6, TMEM51, GINS3, FGF18, GTF3C4, ZNF550, PRY,
DCAF8, SAMD4A, MAP7D3, TNKS, C10orf88, RAB40A, CEP97, GYG1, SIN3B, MYF5, CENPO, PHF8, SMARCD2, NOL10, ITGAE, KLK2, NUDCD3, ZNF510, DRICH1, SNTB2, CDC25C, ZNF197, HACD3, RS1, RAB2A,
ELOVL5, RAD51AP1, CHRNA10, N4BP3, KSR1, EXOSC2, GTF2A2, MBTPS2, EXTL2, IDI2-AS1, MTF1, NRDE2, FIRRM, QPCTL, RFC2, CBLN1, NIPSNAP2, TBL3, KDSR, ERP44, OCLM, HTR1D, KCND1, ZCCHC4, KLHL23,
TADA2A, RPAIN, ZKSCAN5, SLC8A1, FGF23, NMT1, HNRNPC, PKD2L2, IGFBP7, REEP2, ELP5, VEZF1, PDPR, GMEB2, RPL7, FER, TMA16, BTD, POT1, OGFOD3, ZNF35, NUP88, ATP8B4, ZC4H2, CTNNBL1,
RFTN1, H3C6, MATR3, KDM8, PPP2R5A, MOSPD2, NPAS3, KCNAB3, SETMAR, SIRPB1, NRF1, EXOC6B, RERE, TFAP4, FRAS1, CACNG5, POLR1F, PSMC1, ULBP1, PIGB, ARHGAP11A, DNM1L, SNRK, PSMD12, DNMT1,
SGCA, PKN2, GLUD2, TXLNG, AGPAT4, HUWE1, DCAKD, TAF1A, AKT3, POLB, WDR33, RDH11, BRIX1, SMG6, YY2, RND3, FAM32A, SPP2, KRI1, FBXO38, NDST4, TAS2R7, AIMP2, UBE2O, CCN1,
DPY19L1P1, SPART, GNL3LP1, ZNF286A, CHUK, CNR1, THAP9, MPZ, RNF24, TTLL5, ZFX, UBXN7, DNAJC24, SEC61A2, SYT13, DNAJC10, BTN2A3P, DDAH1, IGLV6-57, MAGOH, METTL5, SEPTIN7, PREX2, CRCP, RBM48

Set: STK33 knockdown 96h HA1E
